Organism: Homo sapiens
Source: Harmonizome dataset CMAP Signatures of Differentially Expressed Genes for Small Molecules
Set type: small molecule perturbation
Association: gene-small molecule associations by differential expression of gene following small molecule perturbation
Measurement: gene expression by microarray

Increased expression (99):
ADCY7 AKAP11 ANGPT4 ATP2B4 ATXN2L AUTS2 B3GALT4 BRD4 C2orf68 CADM3 CBX8 CDK13 CETN1 CHST7 CIB2 CLPS CNPPD1 COL9A3 CTDSPL DIMT1 DNAI4 EDAR EDN3 ERCC2 ETNK2
ETV6 FBXL18 FGF6 GALNT3 GDNF GSPT1 GSTP1 GUCY1A1 H1-4 HDAC5 HDLBP HECW1 HFE HIRA HMOX1 HOXC5 IGFBP5 IRF8 ITGB3 ITPR1 JUN KHSRP KIAA0319L KIF1C KIR2DS1
KLK5 KRT83 LRRFIP1 LSP1 MLLT3 MRC2 MST1 MYL10 MYO1E N4BP3 NCOA2 NDRG1 NECTIN1 NOL10 NR4A1 PARVA PARVB PCDH17 PCSK6 PDIA3 PLD3 PLIN2 PREX2 PRKG2 PRPH
PSAT1 PSG4 PTPRU RNF2 RPL23AP32 RPL35A RPS6KA6 SEC14L2 SEMA4G SEMA7A SH2D3A SLCO2B1 SLIT1 SMG7 SPTAN1 TKTL1 TMCC2 TNFSF10 TNS1 TP53I11 TRMT9B VASH2 VDR ZNF646

Decreased expression (100):
- PRKACG (protein kinase cAMP-activated catalytic subunit gamma)
- RAB5C (RAB5C, member RAS oncogene family)
- GTF2H4 (general transcription factor IIH subunit 4)
- GAN (gigaxonin)
- NEK11 (NIMA related kinase 11)
- LAMB3 (laminin subunit beta 3)
- L2HGDH (L-2-hydroxyglutarate dehydrogenase)
- SPINK5 (serine peptidase inhibitor Kazal type 5)
- NDE1 (nudE neurodevelopment protein 1)
- AMDHD2 (amidohydrolase domain containing 2)
- FKBP5 (FKBP prolyl isomerase 5)
- QTRT1 (queuine tRNA-ribosyltransferase catalytic subunit 1)
- IPO8 (importin 8)
- PCNX4 (pecanex 4)
- AGPAT3 (1-acylglycerol-3-phosphate O-acyltransferase 3)
- SIRT6 (sirtuin 6)
- MXD3 (MAX dimerization protein 3)
- FAM169A (family with sequence similarity 169 member A)
- GAMT (guanidinoacetate N-methyltransferase)
- LHX6 (LIM homeobox 6)
- TEAD3 (TEA domain transcription factor 3)
- RIPK1 (receptor interacting serine/threonine kinase 1)
- KLHL25 (kelch like family member 25)
- DNAJC28 (DnaJ heat shock protein family (Hsp40) member C28)
- YIF1B (Yip1 interacting factor homolog B, membrane trafficking protein)
- MAP3K2 (mitogen-activated protein kinase kinase kinase 2)
- DGKE (diacylglycerol kinase epsilon)
- BTF3P12 (basic transcription factor 3 pseudogene 12)
- SOX3 (SRY-box transcription factor 3)
- CBX7 (chromobox 7)
- RNF122 (ring finger protein 122)
- ULBP2 (UL16 binding protein 2)
- RIN2 (Ras and Rab interactor 2)
- SPACA9 (sperm acrosome associated 9)
- KLHL12 (kelch like family member 12)
- GALK1 (galactokinase 1)
- SCN1B (sodium voltage-gated channel beta subunit 1)
- WDR4 (WDR4 tRNA N7-guanosine methyltransferase non-catalytic subunit)
- MTMR12 (myotubularin related protein 12)
- HERC6 (HECT and RLD domain containing E3 ubiquitin protein ligase family member 6)
- STK25 (serine/threonine kinase 25)
- LRP5 (LDL receptor related protein 5)
- UBE2S (ubiquitin conjugating enzyme E2 S)
- IRF1 (interferon regulatory factor 1)
- ZNF510 (zinc finger protein 510)
- NOCT (nocturnin)
- PADI1 (peptidyl arginine deiminase 1)
- TAF15 (TATA-box binding protein associated factor 15)
- CTDP1 (CTD phosphatase 1)
- RABL6 (RAB, member RAS oncogene family like 6)
- ACSF2 (acyl-CoA synthetase family member 2)
- GABRB2 (gamma-aminobutyric acid type A receptor subunit beta2)
- TOM1 (target of myb1 membrane trafficking protein)
- EMID1 (EMI domain containing 1)
- TRABD (TraB domain containing)
- KRI1 (KRI1 homolog)
- RP2 (RP2 activator of ARL3 GTPase)
- TCTN2 (tectonic family member 2)
- SLC35C1 (solute carrier family 35 member C1)
- PLEKHO2 (pleckstrin homology domain containing O2)
- H4C4 (H4 clustered histone 4)
- FBXO31 (F-box protein 31)
- SLC38A12 (solute carrier family 38 member 12)
- H2BC17 (H2B clustered histone 17)
- UBXN6 (UBX domain protein 6)
- HYI (hydroxypyruvate isomerase (putative))
- METTL25B (methyltransferase like 25B)
- ERN2 (endoplasmic reticulum to nucleus signaling 2)
- SMA4
- DYSF (dysferlin)
- RAC3 (Rac family small GTPase 3)
- INKA2 (inka box actin regulator 2)
- ARRB1 (arrestin beta 1)
- FKBP10 (FKBP prolyl isomerase 10)
- CLCF1 (cardiotrophin like cytokine factor 1)
- MVD (mevalonate diphosphate decarboxylase)
- CD302 (CD302 molecule)
- ZNF770 (zinc finger protein 770)
- GMEB1 (glucocorticoid modulatory element binding protein 1)
- KMT5A (lysine methyltransferase 5A)
- LRRC61 (leucine rich repeat containing 61)
- CCT6B (chaperonin containing TCP1 subunit 6B)
- MED9 (mediator complex subunit 9)
- RARS1 (arginyl-tRNA synthetase 1)
- CDK5RAP2 (CDK5 regulatory subunit associated protein 2)
- NPM3 (nucleophosmin/nucleoplasmin 3)
- MYO1F (myosin IF)
- FER (FER tyrosine kinase)
- CHKB (choline kinase beta)
- SLC8B1 (solute carrier family 8 member B1)
- TRIM21 (tripartite motif containing 21)
- LARP6 (La ribonucleoprotein 6, translational regulator)
- CALCOCO1 (calcium binding and coiled-coil domain 1)
- EHD3 (EH domain containing 3)
- MYLIP (myosin regulatory light chain interacting protein)
- POLL (DNA polymerase lambda)
- FAM204A (family with sequence similarity 204 member A)
- MBTPS2 (membrane bound transcription factor peptidase, site 2)
- PHEX (phosphate regulating endopeptidase X-linked)
- POGLUT1 (protein O-glucosyltransferase 1)

Set: clebopride-2646
